# Carbamazepine_NCI-H661

Organism: Homo sapiens
Source: Harmonizome dataset Tahoe Therapeutics Tahoe 100M Perturbation Atlas
Set type: drug perturbation
Association: gene-drug perturbation associations by differential expression of gene following drug perturbation
Measurement: gene expression by RNA-seq

Carbamazepine perturbation in NCI-H661 cell line (Tahoe Therapeutics)

Increased expression (100):
HSP90AB1 PABPC1 HNRNPU MYH9 THBS1 CDH10 COL11A1 PEG10 SUPT5H ITGB1 ACTN4 HNRNPA2B1 IQGAP1 ZEB2 HNRNPR ANXA5 COL5A2 ADAM9 YES1 CDH6 HNRNPA1 PRKDC ZC3H11A CSDE1 APLP2
NCKAP1 CFL2 TPR IGF1R NTM BNIP3 SPAG9 ADGRG6 MKI67 TTC28 PRPF8 CERT1 MARCHF6 SEMA3C RPS6KC1 APP TPX2 HNRNPH3 SF3B1 CABLES1 COLGALT2 SRRM2 INCENP MACF1 EPRS1
ETS1 PICALM RIMKLB POLR2B NFE2L1 IVNS1ABP TMSB4X LHFPL6 ARGLU1 RAD51B DLGAP5 PDK3 DNAJC5 SMG1 LRRC59 CANX SRP54 TP53BP2 PCBP2 ADGRL3 CORO1C ITGAV RBM33 HYOU1 MTMR3
TIMELESS CHMP4B ANXA1 LAMC1 CAMSAP2 NPM1 IPO7 LRPPRC ACAP2 EIF4G1 HMGA1 USP53 STAT1 SDHA MED14 SFPQ RHOH CNOT4 NUP160 SUCO ECT2 ARFGEF1 KIF5B DDX3Y USP22

Decreased expression (100):
- TMSB10 (thymosin beta 10)
- GAPDH (glyceraldehyde-3-phosphate dehydrogenase)
- VIM (vimentin)
- RPS6 (ribosomal protein S6)
- PTMA (prothymosin alpha)
- RPS16 (ribosomal protein S16)
- RPLP1 (ribosomal protein lateral stalk subunit P1)
- RPS8 (ribosomal protein S8)
- RPL35A (ribosomal protein L35a)
- RPS12 (ribosomal protein S12)
- RPL23 (ribosomal protein L23)
- RPS19 (ribosomal protein S19)
- TPT1 (tumor protein, translationally-controlled 1)
- ERBB4 (erb-b2 receptor tyrosine kinase 4)
- RPLP2 (ribosomal protein lateral stalk subunit P2)
- RPS27A (ribosomal protein S27a)
- HMGB1 (high mobility group box 1)
- RPL36 (ribosomal protein L36)
- HSP90AA1 (heat shock protein 90 alpha family class A member 1)
- RPS3 (ribosomal protein S3)
- RPL26 (ribosomal protein L26)
- FNDC3B (fibronectin type III domain containing 3B)
- LOC102724023 (glutamine amidotransferase class 1 domain containing 3B)
- PFN1 (profilin 1)
- RPL31 (ribosomal protein L31)
- RPL5 (ribosomal protein L5)
- RPL37 (ribosomal protein L37)
- WSB1 (WD repeat and SOCS box containing 1)
- RPS4X (ribosomal protein S4 X-linked)
- NFKBIA (NFKB inhibitor alpha)
- RPL11 (ribosomal protein L11)
- RBM25 (RNA binding motif protein 25)
- FTL (ferritin light chain)
- NAP1L1 (nucleosome assembly protein 1 like 1)
- ATP5F1E (ATP synthase F1 subunit epsilon)
- RPL9 (ribosomal protein L9)
- PSMA7 (proteasome 20S subunit alpha 7)
- MYL12B (myosin light chain 12B)
- MDK (midkine)
- RPL34 (ribosomal protein L34)
- MARCKS (myristoylated alanine rich protein kinase C substrate)
- RPLP0 (ribosomal protein lateral stalk subunit P0)
- CNRIP1 (cannabinoid receptor interacting protein 1)
- RPS21 (ribosomal protein S21)
- RPL37A (ribosomal protein L37a)
- NACA (nascent polypeptide associated complex subunit alpha)
- RPS2 (ribosomal protein S2)
- RPL32 (ribosomal protein L32)
- RPL8 (ribosomal protein L8)
- GPC3 (glypican 3)
- NUCKS1 (nuclear casein kinase and cyclin dependent kinase substrate 1)
- RPL19 (ribosomal protein L19)
- SFRP4 (secreted frizzled related protein 4)
- NPAS3 (neuronal PAS domain protein 3)
- RPS13 (ribosomal protein S13)
- PPDPF (pancreatic progenitor cell differentiation and proliferation factor)
- HSPB1 (heat shock protein family B (small) member 1)
- FAM177A1 (family with sequence similarity 177 member A1)
- HNRNPH1 (heterogeneous nuclear ribonucleoprotein H1)
- NFAT5 (nuclear factor of activated T cells 5)
- PARD3B (par-3 family cell polarity regulator beta)
- B2M (beta-2-microglobulin)
- ISG15 (ISG15 ubiquitin like modifier)
- TSC22D2 (TSC22 domain family member 2)
- RPL12 (ribosomal protein L12)
- RPS5 (ribosomal protein S5)
- MT2A (metallothionein 2A)
- ACTG1 (actin gamma 1)
- PUM2 (pumilio RNA binding family member 2)
- JMJD1C (jumonji domain containing 1C)
- EIF1 (eukaryotic translation initiation factor 1)
- HSP90B1 (heat shock protein 90 beta family member 1)
- RPL28 (ribosomal protein L28)
- RPS25 (ribosomal protein S25)
- RPL38 (ribosomal protein L38)
- RACK1 (receptor for activated C kinase 1)
- S100A9 (S100 calcium binding protein A9)
- RPL30 (ribosomal protein L30)
- NOP58 (NOP58 ribonucleoprotein)
- RPS23 (ribosomal protein S23)
- PDIA6 (protein disulfide isomerase family A member 6)
- RPS29 (ribosomal protein S29)
- S100A10 (S100 calcium binding protein A10)
- HDAC9 (histone deacetylase 9)
- SEPTIN7 (septin 7)
- RPS20 (ribosomal protein S20)
- KDM5B (lysine demethylase 5B)
- RPL18 (ribosomal protein L18)
- ARHGAP15 (Rho GTPase activating protein 15)
- ROBO1 (roundabout guidance receptor 1)
- TAX1BP1 (Tax1 binding protein 1)
- YWHAB (tyrosine 3-monooxygenase/tryptophan 5-monooxygenase activation protein beta)
- RPL36A (ribosomal protein L36a)
- ATF4 (activating transcription factor 4)
- RBM39 (RNA binding motif protein 39)
- KIF13A (kinesin family member 13A)
- RPL17-C18orf32 (RPL17-C18orf32 readthrough)
- MEIS2 (Meis homeobox 2)
- RPS17 (ribosomal protein S17)
- KIF20B (kinesin family member 20B)
